5211181-950
Homo sapiens, Harmonizome dataset CMAP Signatures of Differentially Expressed Genes for Small Molecules

Set type: small molecule perturbation
Association: gene-small molecule associations by differential expression of gene following small molecule perturbation
Measurement: gene expression by microarray

Increased expression (99):
ACTG2, ADM, AKR1C1, ALDH3B1, ALPK1, ANKRD26, ARHGEF18, ARL4C, ARTN, ATG3, BAX, BIN1, BTBD8, CCDC186, CDK3, CLDN15, CPNE7, CPPED1, CRYBG3, CSNK1G1, CYP1A1, CYP1B1, DCAF15, DESI2, DLX4,
DVL2, DYRK3, EML2, EVA1B, EXOG, FEZ2, GLRX, GUCY1B2, HLA-J, HUWE1, IGHG1, ITPR1, ITPR2, KCNG1, KDM7A, KLHL24, KPNA5, LPA, LRCH1, MAGEA3, MAP1B, MAP3K8, MAP3K9, MAPK14, MICAL3,
MICOS10P1, MINK1, NF2, NFKB2, NFRKB, NR3C1, NRF1, PAPOLA, PDCD2, PDE4DIP, PDE9A, PEX16, PEX7, PHF1, PHLDA1, PIGQ, PLA2G3, PLCB1, PLPP3, POLH, PORCN, PRRG4, PTK6, RECQL5, RRAGD,
SAP30, SIDT2, SIGMAR1, SKA1, SLC22A4, SLC23A2, SLC26A2, SMURF1, SP100, ST3GAL5, STARD5, STK16, TDRD3, TFE3, TM4SF1, TMEM53, TNFAIP3, TUBA3C, USB1, VCPIP1, XK, YIPF2, ZBTB48, ZFYVE26

Decreased expression (98):
- ABCG1 (ATP binding cassette subfamily G member 1)
- ABLIM3 (actin binding LIM protein family member 3)
- ARMC6 (armadillo repeat containing 6)
- AXIN1 (axin 1)
- BCL7C (BAF chromatin remodeling complex subunit BCL7C)
- C21orf91 (chromosome 21 open reading frame 91)
- CA11 (carbonic anhydrase 11 (inactive))
- CCP110 (centriolar coiled-coil protein 110)
- CHST10 (carbohydrate sulfotransferase 10)
- CISH (cytokine inducible SH2 containing protein)
- CRYBB2P1 (crystallin beta B2 pseudogene 1)
- CTSK (cathepsin K)
- CUEDC1 (CUE domain containing 1)
- CWC25 (CWC25 spliceosome associated protein)
- DDX6 (DEAD-box helicase 6)
- DEAF1 (DEAF1 transcription factor)
- DNAL4 (dynein axonemal light chain 4)
- DRC8 (dynein regulatory complex subunit 8)
- DUSP8 (dual specificity phosphatase 8)
- EFNA3 (ephrin A3)
- EGR3 (early growth response 3)
- ELMO3 (engulfment and cell motility 3)
- EPPK1 (epiplakin 1)
- FAM30A (family with sequence similarity 30 member A)
- FBRS (fibrosin)
- FOXC1 (forkhead box C1)
- FPGT (fucose-1-phosphate guanylyltransferase)
- GALT (galactose-1-phosphate uridylyltransferase)
- GARRE1 (granule associated Rac and RHOG effector 1)
- GPN2 (GPN-loop GTPase 2)
- GSTM2 (glutathione S-transferase mu 2)
- HDAC4 (histone deacetylase 4)
- IFITM1 (interferon induced transmembrane protein 1)
- INTS11 (integrator complex subunit 11)
- IRF6 (interferon regulatory factor 6)
- KAT2B (lysine acetyltransferase 2B)
- KCNF1 (potassium voltage-gated channel modifier subfamily F member 1)
- KLF3 (KLF transcription factor 3)
- LCP1 (lymphocyte cytosolic protein 1)
- LINC00115 (long independently transcribed non-coding RNA 115)
- LYPD3 (LY6/PLAUR domain containing 3)
- MAP3K14 (mitogen-activated protein kinase kinase kinase 14)
- METTL2B (methyltransferase 2B, tRNA N3-cytidine)
- MNX1 (motor neuron and pancreas homeobox 1)
- MRPL2 (mitochondrial ribosomal protein L2)
- MRPL44 (mitochondrial ribosomal protein L44)
- MSX1 (msh homeobox 1)
- MTA2 (metastasis associated 1 family member 2)
- MTHFS (methenyltetrahydrofolate synthetase)
- MUL1 (mitochondrial E3 ubiquitin protein ligase 1)
- MYL12A (myosin light chain 12A)
- MYO19 (myosin XIX)
- NAV2 (neuron navigator 2)
- NBEAL2 (neurobeachin like 2)
- NCAM2 (neural cell adhesion molecule 2)
- PCYT2 (phosphate cytidylyltransferase 2, ethanolamine)
- PEX26 (peroxisomal biogenesis factor 26)
- PHLDA3 (pleckstrin homology like domain family A member 3)
- PIGT (phosphatidylinositol glycan anchor biosynthesis class T)
- PLCXD1 (phosphatidylinositol specific phospholipase C X domain containing 1)
- PNPLA6 (patatin like domain 6, lysophospholipase)
- POLR1G (RNA polymerase I subunit G)
- PRKAB2 (protein kinase AMP-activated non-catalytic subunit beta 2)
- PRKRIP1 (PRKR interacting protein 1)
- PTGES2 (prostaglandin E synthase 2)
- RAB5B (RAB5B, member RAS oncogene family)
- RAD54L (RAD54 like)
- RAMP1 (receptor activity modifying protein 1)
- RBBP5 (RB binding protein 5, histone lysine methyltransferase complex subunit)
- RBL1 (RB transcriptional corepressor like 1)
- RBM28 (RNA binding motif protein 28)
- RECQL4 (RecQ like helicase 4)
- RGS19 (regulator of G protein signaling 19)
- RIPK4 (receptor interacting serine/threonine kinase 4)
- RPH3AL (rabphilin 3A like (without C2 domains))
- SIDT1 (SID1 transmembrane family member 1)
- SLC12A7 (solute carrier family 12 member 7)
- SLC20A2 (solute carrier family 20 member 2)
- SLC2A6 (solute carrier family 2 member 6)
- SNORA21 (small nucleolar RNA, H/ACA box 21)
- STAG3L4 (STAG3 cohesin complex component like 4 (pseudogene))
- STIMATE (STIM activating enhancer)
- SUV39H2 (SUV39H2 histone lysine methyltransferase)
- SUZ12P1 (SUZ12 pseudogene 1)
- TFF3 (trefoil factor 3)
- THOP1 (thimet oligopeptidase 1)
- TNRC6B (trinucleotide repeat containing adaptor 6B)
- TOGARAM1 (TOG array regulator of axonemal microtubules 1)
- TPCN1 (two pore segment channel 1)
- TRAPPC2 (trafficking protein particle complex subunit 2)
- TRIM66 (tripartite motif containing 66)
- TRPM4 (transient receptor potential cation channel subfamily M member 4)
- TUBA3D (tubulin alpha 3d)
- WDR13 (WD repeat domain 13)
- WDR91 (WD repeat domain 91)
- ZNF226 (zinc finger protein 226)
- ZNF324 (zinc finger protein 324)
- ZNF552 (zinc finger protein 552)
